# MGS38 Murine gastroc and quad dysf v ctl PMID 14506282

Organism: Mus musculus
Source: Enrichr library SysMyo Muscle Gene Sets
Set type: genes differentially expressed in disease samples or models against controls
Resource: http://sys-myo.rhcloud.com/

Up-regulated or higher (72):
- Ankrd1 (ankyrin repeat domain 1)
- Anxa2 (annexin A2)
- Anxa5 (annexin A5)
- Apod (apolipoprotein D)
- B2m (beta-2 microglobulin)
- Basp1 (brain abundant, membrane attached signal protein 1)
- Bgn (biglycan)
- C1qa (complement component 1, q subcomponent, alpha polypeptide)
- C1qb (complement component 1, q subcomponent, beta polypeptide)
- C1qc (complement component 1, q subcomponent, C chain)
- Ccl8 (C-C motif chemokine ligand 8)
- Ccl9 (C-C motif chemokine ligand 9)
- Cd47 (CD47 antigen (Rh-related antigen, integrin-associated signal transducer))
- Cd52 (CD52 antigen)
- Cd53 (CD53 antigen)
- Cd74 (CD74 antigen (invariant polypeptide of major histocompatibility complex, class II antigen-associated))
- Col5a2 (collagen, type V, alpha 2)
- Ctsh (cathepsin H)
- Ctsl (cathepsin L)
- Ctss (cathepsin S)
- Cxcl1 (C-X-C motif chemokine ligand 1)
- Cyb5r3 (cytochrome b5 reductase 3)
- Cyba (cytochrome b-245, alpha polypeptide)
- Dab2 (disabled 2, mitogen-responsive phosphoprotein)
- Emp3 (epithelial membrane protein 3)
- Errfi1 (ERBB receptor feedback inhibitor 1)
- Evi2a (ecotropic viral integration site 2a)
- FXYD5MACF1
- H2-Aa (histocompatibility 2, class II antigen A, alpha)
- H2-Eb1 (histocompatibility 2, class II antigen E beta)
- H2-K1 (histocompatibility 2, K1, K region)
- Ifitm3 (interferon induced transmembrane protein 3)
- Igtp (interferon gamma induced GTPase)
- Itm2c (integral membrane protein 2C)
- Mpp1 (membrane protein, palmitoylated)
- Leprot (leptin receptor overlapping transcript)
- Lgals3 (lectin, galactose binding, soluble 3)
- Lilra6 (leukocyte immunoglobulin-like receptor, subfamily A (with TM domain), member 6)
- Lilrb4b (leukocyte immunoglobulin-like receptor, subfamily B, member 4B)
- Lyz1 (lysozyme 1)
- Mfap5 (microfibrillar associated protein 5)
- Mgp (matrix Gla protein)
- Mmp12 (matrix metallopeptidase 12)
- Mpeg1 (macrophage expressed gene 1)
- Myl2 (myosin, light polypeptide 2, regulatory, cardiac, slow)
- Myl4 (myosin, light polypeptide 4)
- Peg3 (paternally expressed 3)
- Plac8 (placenta-specific 8)
- Postn (periostin, osteoblast specific factor)
- Prss23 (serine protease 23)
- Ralgps1 (Ral GEF with PH domain and SH3 binding motif 1)
- Rbp1 (retinol binding protein 1, cellular)
- Rpl3 (ribosomal protein L3)
- Rps28 (ribosomal protein S28)
- Rrad (Ras-related associated with diabetes)
- S100a11 (S100 calcium binding protein A11)
- S100a13 (S100 calcium binding protein A13)
- Serpina3n (serine (or cysteine) peptidase inhibitor, clade A, member 3N)
- Serpine1 (serine (or cysteine) peptidase inhibitor, clade E, member 1)
- Serping1 (serine (or cysteine) peptidase inhibitor, clade G, member 1)
- Spp1 (secreted phosphoprotein 1)
- Skap2 (src family associated phosphoprotein 2)
- Timp1 (tissue inhibitor of metalloproteinase 1)
- Tmem176b (transmembrane protein 176B)
- Tmsb10 (thymosin beta 10)
- Tmsb10b (thymosin beta 10b)
- Tnnt1 (troponin T1, skeletal, slow)
- Tpm4 (tropomyosin 4)
- Tuba1a (tubulin, alpha 1A)
- Tuba1c (tubulin, alpha 1C)
- Tyrobp (TYRO protein tyrosine kinase binding protein)
- Ugdh (UDP-glucose dehydrogenase)

Study: PMID:14506282
